Organism: Homo sapiens
Source: Harmonizome dataset Carcinogenome Chemical Perturbation Carcinogenicity Signatures
Set type: small molecule perturbation
Association: gene-small molecule perturbation associations by differential expression of gene following small molecule perturbation
Measurement: gene expression by L1000 assay

Increased expression (16):
SPAG4, E2F2, AXIN1, CCL2, MSRA, TPD52L2, FOXRED2, SLC25A14, ABHD6, TESK1, KLHL21, TLCD3A, NCKAP1, TBXA2R, MAMLD1, NKX2-2

Decreased expression (6):
- C2CD5 (C2 calcium dependent domain containing 5)
- CNDP2 (carnosine dipeptidase 2)
- PMM2 (phosphomannomutase 2)
- DIPK1A (divergent protein kinase domain 1A)
- TIPARP (TCDD inducible poly(ADP-ribose) polymerase)
- BAX (BCL2 associated X, apoptosis regulator)

Gene list: CRCGN017_MCF10A.TP53.M_24H:D14
galangin with tcdd perturbation at 24 h in MCF10A.TP53.M (Carcinogenome)
